Organism: Homo sapiens
Source: Enrichr library LINCS L1000 Chem Pert
Set type: genes differentially expressed after treatment with a drug or compound
Resource: https://clue.io/

Up-regulated or higher (119):
- ADCY9 (adenylate cyclase 9)
- ADIRF (adipogenesis regulatory factor)
- AKAP13 (A-kinase anchoring protein 13)
- ALDOC (aldolase, fructose-bisphosphate C)
- APLP2 (amyloid beta precursor like protein 2)
- ASMTL (acetylserotonin O-methyltransferase like)
- ATP6V0B (ATPase H+ transporting V0 subunit b)
- ATP6V0D1 (ATPase H+ transporting V0 subunit d1)
- BNIP3L (BCL2 interacting protein 3 like)
- BST2 (bone marrow stromal cell antigen 2)
- CAP1 (cyclase associated actin cytoskeleton regulatory protein 1)
- CBLB (Cbl proto-oncogene B)
- CCNG2 (cyclin G2)
- CD36 (CD36 molecule (CD36 blood group))
- CD55 (CD55 molecule (Cromer blood group))
- CD59 (CD59 molecule (CD59 blood group))
- CD9 (CD9 molecule)
- CFD (complement factor D)
- CGA (glycoprotein hormones, alpha polypeptide)
- CHGB (chromogranin B)
- CITED2 (Cbp/p300 interacting transactivator with ED-rich tail 2)
- CLC (Charcot-Leyden crystal galectin)
- CLTB (clathrin light chain B)
- COL1A1 (collagen type I alpha 1 chain)
- CORO1A (coronin 1A)
- CRABP2 (cellular retinoic acid binding protein 2)
- CREB3L2 (cAMP responsive element binding protein 3 like 2)
- CYB5R1 (cytochrome b5 reductase 1)
- CYFIP2 (cytoplasmic FMR1 interacting protein 2)
- CYLD (CYLD lysine 63 deubiquitinase)
- DEGS1 (delta 4-desaturase, sphingolipid 1)
- DUSP14 (dual specificity phosphatase 14)
- EPHX1 (epoxide hydrolase 1)
- EZR (ezrin)
- FABP4 (fatty acid binding protein 4)
- FAM117A (family with sequence similarity 117 member A)
- FBXO2 (F-box protein 2)
- FOXO1 (forkhead box O1)
- FOXO4 (forkhead box O4)
- FUCA1 (alpha-L-fucosidase 1)
- GABARAPL2 (GABA type A receptor associated protein like 2)
- GDPD5 (glycerophosphodiester phosphodiesterase domain containing 5)
- GM2A (ganglioside GM2 activator)
- GNAI2 (G protein subunit alpha i2)
- GNS (glucosamine (N-acetyl)-6-sulfatase)
- GPR137B (G protein-coupled receptor 137B)
- GPX3 (glutathione peroxidase 3)
- GRAMD2B (GRAM domain containing 2B)
- GRN (granulin precursor)
- H1-0 (H1.0 linker histone)
- H1-2 (H1.2 linker histone, cluster member)
- H3C10 (H3 clustered histone 10)
- HCFC1R1 (host cell factor C1 regulator 1)
- HDAC5 (histone deacetylase 5)
- HEBP1 (heme binding protein 1)
- HECA (HECA ribonucleoprotein granule regulator)
- HECTD3 (HECT domain E3 ubiquitin protein ligase 3)
- HK1 (hexokinase 1)
- IGF2R (insulin like growth factor 2 receptor)
- INSR (insulin receptor)
- KRT20 (keratin 20)
- LIPA (lipase A, lysosomal acid type)
- LPIN1 (lipin 1)
- MAF (MAF bZIP transcription factor)
- MAN1A1 (mannosidase alpha class 1A member 1)
- MAP2K3 (mitogen-activated protein kinase kinase 3)
- MAP7 (microtubule associated protein 7)
- MT1X (metallothionein 1X)
- MXI1 (MAX interactor 1, dimerization protein)
- NDNF (neuron derived neurotrophic factor)
- NDRG1 (N-myc downstream regulated 1)
- NEAT1 (nuclear paraspeckle assembly transcript 1)
- NEU1 (neuraminidase 1)
- NFIL3 (nuclear factor, interleukin 3 regulated)
- NPC1 (NPC intracellular cholesterol transporter 1)
- ORMDL2 (ORMDL sphingolipid biosynthesis regulator 2)
- OSBPL1A (oxysterol binding protein like 1A)
- PBXIP1 (PBX homeobox interacting protein 1)
- PEG10 (paternally expressed 10)
- PLA2G15 (phospholipase A2 group XV)
- PLIN2 (perilipin 2)
- POR (cytochrome p450 oxidoreductase)
- PRDX2 (peroxiredoxin 2)
- PRKCZ (protein kinase C zeta)
- PRSS2 (serine protease 2)
- PRSS3 (serine protease 3)
- PTPN1 (protein tyrosine phosphatase non-receptor type 1)
- RAB11FIP1 (RAB11 family interacting protein 1)
- RBKS (ribokinase)
- RCAN1 (regulator of calcineurin 1)
- RIOK3 (RIO kinase 3)
- RNF128 (ring finger protein 128)
- RRAGC (Ras related GTP binding C)
- SCGB2A2 (secretoglobin family 2A member 2)
- SCPEP1 (serine carboxypeptidase 1)
- SELENOP (selenoprotein P)
- SGMS1 (sphingomyelin synthase 1)
- SIDT2 (SID1 transmembrane family member 2)
- SLC30A1 (solute carrier family 30 member 1)
- SLC6A8 (solute carrier family 6 member 8)
- SNN (stannin)
- SPAG4 (sperm associated antigen 4)
- SPTLC2 (serine palmitoyltransferase long chain base subunit 2)
- SSBP2 (single stranded DNA binding protein 2)
- SST (somatostatin)
- STAR (steroidogenic acute regulatory protein)
- STOM (stomatin)
- TCF7L2 (transcription factor 7 like 2)
- TENT5A (terminal nucleotidyltransferase 5A)
- TES (testin LIM domain protein)
- TIMP2 (TIMP metallopeptidase inhibitor 2)
- TIMP3 (TIMP metallopeptidase inhibitor 3)
- TM7SF2 (transmembrane 7 superfamily member 2)
- TPST2 (tyrosylprotein sulfotransferase 2)
- TRIM2 (tripartite motif containing 2)
- TUBB2B (tubulin beta 2B class IIb)
- UCP2 (uncoupling protein 2)
- VAT1 (vesicle amine transport 1)
- WDTC1 (WD and tetratricopeptide repeats 1)

Down-regulated or lower (109):
ZWINT GGH TRIP13 HMGA2 PDE4B MTHFD1 GALNT7 COL4A5 SKP2 GATA3 EXOSC8 MCM5 RFC3 TYMS EMP3 TP53 ABCC4 PHF11 ZMYND11 CHI3L1 VAV3 SRSF7 DKK1 EDN1 RCN1
GALNT12 ANP32B SUV39H1 DCTD RRM2 COL5A2 MAP4K4 MRPL15 RBM3 SLC4A4 NETO2 ATF5 CXCL8 AKAP8 SPR CDC25A STEAP1 PAICS SLCO1B3 PBK GABRP CXCL11 HSPH1 SORD AGR2
PHKA1 CCL2 EPCAM HMGB2 NSMAF KRT13 TUBGCP3 IGFBP2 TM9SF3 ADI1 TFDP1 MRPS35 NME4 HSPA8 SLC7A11 GSAP ECPAS NAXD POLE3 ALDH5A1 NUDT15 MLPH ALDH3A1 NBN ITGB5
MUC5B MCM2 SPAG7 MCM7 RPIA RGS2 UBE2C MCM3 PAIP1 GINS1 AKR1B10 ANXA1 GRB10 POLE2 CBR3 SLC25A15 NIBAN1 PARP2 SPRY2 BCHE FOSL1 RAD23B LMNB1 HOXB7 TMF1
DNAJC9 NDUFB2 CD44 CCNA2 LCN2 AURKA NNMT SENP6 DUT

Set: LJP008 A549 24H-belinostat-3.33
